Organism: Homo sapiens
Source: Harmonizome dataset CM4AI KOLF21J CRISPRi Gene Perturbation Atlas
Set type: gene perturbation
Association: gene-gene perturbation associations by differential expression of gene A following perturbation of gene B
Measurement: gene expression by RNA-seq

Increased expression (232):
ENPP6, GABRA4, ZNF236, SLC9C2, GFI1, ZNF556, C9orf152, OR1L8, MS4A18, LCN10, RGPD3, DSG4, CCDC68, MAP3K7CL, MS4A4A, CTRC, OR4F17, PGAM4, ZEB2, MGAM2, PON1, SLC35G5, SSTR1, PARP10, PSCA,
SP5, ACY3, TPPP, NMUR1, SERTM1, IL18R1, GAD2, TENM1, STAP1, OR6J1, THSD4, UBE2NL, CRX, FABP12, CLEC5A, F2, PHYHIPL, GNG13, CRYGB, PTK6, KRT77, MYO1G, DNAH2, ELF5, LINC02268,
ACER1, SPRR2F, CHUK, ADRB3, FOXC1, FCMR, GRAP, MYL10, TSPAN8, TSPAN1, GPR35, ERVW-1, RPS21-DT, CIMAP1C, MEIOSIN, BNIP5, PLAAT2, GPRASP3, DNAI7, LOC112694756, PNMA8B, GNGT2, GPR37L1, UGT2B7, TNFRSF19,
ITK, TRIM60, MAGEB4, KLHL38, EFHB, SCPPPQ1, MS4A6E, NTRK2, PIGZ, GOLGA6L4, CD79A, ARHGAP15, PTH, ARMS2, CFAP45, SH3TC1, MIA, ADGRG1, TLR4, TLR1, CATSPER3, TMPRSS11A, KIF4B, CCDC154, KCNK9,
SLC38A3, DLX3, MR1, OXGR1, SPHKAP, LCT, PSG3, RBBP8NL, IGIP, CPO, C17orf107, LDLRAD2, DEFB135, NKX6-1, KRTAP10-3, NACA2, HTR1B, HHATL, CPSF4L, CYS1, CTXN2, SLCO2B1, LMOD3, C8G, IL40,
VWA7, HLA-DQA1, OSM, LAIR2, NT5DC4, GCOM1, NOX1, C2orf66, KAZALD1, SLC4A1, BPIFB4, WFDC6, ZNF596, ITGA8, TMEM215, CFP, XCR1, DMRTB1, SLC17A1, HEPN1, CD33, C10orf105, CASQ1, SHISA3, ZNF648,
NPR3, CFB, WFDC13, CD3D, CLEC2A, NLRP11, ASCL1, TMEM191B, PODN, FRMPD1, LIMS3, NUTM2A, OR56B1, EPN3, GPR150, ABLIM3, SERPINB5, BRI3, DEFB134, TRIM29, CIB4, THEM5, TEX35, ADGRF5, LSM14A,
SPART, FGF18, SCN11A, PITPNM1, NBEA, BTD, RUMY4, TMTC3, C11orf58, ESS2, MPHOSPH10, VSIG1, LOC124902436, CAMK2A, UCN, IL17REL, CTC1, SUZ12, PNKD, DLL3, EFHC2, CCDC27, APOB, NFIX, SMAP1,
TIMP3, FRMD5, SCOC, CPNE8-AS1, MEST, RFC2, FAT4, MIS18A, BRF2, LRRC66, ALYREF, SH3D19, HIPK3, IRAG1, QARS1, FGFR4, GPR137B, DDX27, CD24, CFAP161, RAMP2, IFT57, FBXO42, B4GALNT4, ZNF107,
RALA, MIER3, EP400, PHF6, MON1B, DTX3L, ASB8

Decreased expression (127):
TJP2, RIPK4, UTP4, ECT2L, FHL2, ACP3, KCNQ4, HYAL3, NUP98, SMAP2, GRM2, TTC29, GPC5, IL15RA, TM4SF18, SCN7A, PSMC3, DNAI2, NHLRC4, FADS6, UQCR11, DPF3, GPR20, NOD2, KYNU,
R3HDML, SIX3, KCNK13, SRL, SLCO1C1, P2RY2, EIF3CL, COX8C, GABRD, FOXN4, NRIP2, MUCL3, COL17A1, CAPSL, CBLIF, IL9R, ZNF750, TMEM238L, TMEM276-ZFTRAF1, ROPN1L, PROC, IGSF22, SLC2A7, OPRK1, ADGRA1,
PLN, NEK3, KCNF1, DNAAF8, ICAM5, PLXNA4, ZNF627, DRD4, ZFP30, CD101, GABRR3, C19orf25, GPR158, CDH9, RNF166, C12orf42, PCDHGA8, CYP46A1, METTL9, MEGF9, FBXW5, RCAN2, ATG101, ARPC3, CXXC5,
RIPK1, HSD17B3, TOM1, TNFRSF10D, SLX9, UPRT, ZMYM4, SHOX, HSD17B1, SNRPB2, RAB2B, DHX33, EIF6, TIMM22, FGFBP3, CD37, GPR19, TEX30, SYT15B, TMEM236, ADAMTS18, TMPRSS11D, ATP5ME, RHBDL2, CDCA8,
TCF24, TMEM154, NPM2, RASA1, EVA1A, TMEM256, AMT, CDKN1A, NPY5R, COMMD7, NUP54, SNX5, MYO1H, METRN, CERCAM, STOML1, AGBL5, VWA5B1, MAF1, RCN3, BRD1, LPAR3, CCDC102A, AHSA1, TMEM135,
NUDCD1, IAPP

Gene list: TACSTD2
tumor-associated calcium signal transducer 2. This intronless gene encodes a carcinoma-associated antigen. This antigen is a cell surface receptor that transduces calcium signals. Mutations of this gene have been associated with gelatinous drop-like corneal dystrophy.[provided by RefSeq, Dec 2009] (NCBI Entrez Gene Database, 4070)
